Gene set: Cysteamine (hydrochloride)_HOP62
Species: Homo sapiens
Database: Harmonizome dataset Tahoe Therapeutics Tahoe 100M Perturbation Atlas
Description: Cysteamine (hydrochloride) perturbation in HOP62 cell line (Tahoe Therapeutics)
Set type: drug perturbation
Association: gene-drug perturbation associations by differential expression of gene following drug perturbation
Measurement: gene expression by RNA-seq

Increased expression (100):
- CD44 (CD44 molecule (IN blood group))
- MT2A (metallothionein 2A)
- TRIO (trio Rho guanine nucleotide exchange factor)
- SMAD3 (SMAD family member 3)
- PLOD2 (procollagen-lysine,2-oxoglutarate 5-dioxygenase 2)
- FAM13A (family with sequence similarity 13 member A)
- CDCP1 (CUB domain containing protein 1)
- SIPA1L1 (signal induced proliferation associated 1 like 1)
- ITGA3 (integrin subunit alpha 3)
- RUNX1 (RUNX family transcription factor 1)
- ANKRD28 (ankyrin repeat domain 28)
- AXL (AXL receptor tyrosine kinase)
- MYO10 (myosin X)
- HMGA2 (high mobility group AT-hook 2)
- ITGA2 (integrin subunit alpha 2)
- PPFIBP1 (PPFIB scaffold protein 1)
- UACA (uveal autoantigen with coiled-coil domains and ankyrin repeats)
- SYAP1 (synapse associated protein 1)
- KPNA4 (karyopherin subunit alpha 4)
- RFX8 (regulatory factor X8)
- SHB (SH2 domain containing adaptor protein B)
- PTK2 (protein tyrosine kinase 2)
- MAP4K4 (mitogen-activated protein kinase kinase kinase kinase 4)
- IGF2BP2 (insulin like growth factor 2 mRNA binding protein 2)
- RAI14 (retinoic acid induced 14)
- VEGFC (vascular endothelial growth factor C)
- AKAP12 (A-kinase anchoring protein 12)
- PABPC1 (poly(A) binding protein cytoplasmic 1)
- COL6A2 (collagen type VI alpha 2 chain)
- DCBLD2 (discoidin, CUB and LCCL domain containing 2)
- FLNB (filamin B)
- HIVEP2 (HIVEP zinc finger 2)
- ASAP1 (ArfGAP with SH3 domain, ankyrin repeat and PH domain 1)
- DNMBP (dynamin binding protein)
- SEPTIN9 (septin 9)
- RPS6 (ribosomal protein S6)
- TM4SF1 (transmembrane 4 L six family member 1)
- RNF24 (ring finger protein 24)
- SYNJ2 (synaptojanin 2)
- ACTG1 (actin gamma 1)
- MPRIP (myosin phosphatase Rho interacting protein)
- ATP2B1 (ATPase plasma membrane Ca2+ transporting 1)
- NCOR2 (nuclear receptor corepressor 2)
- PTPRM (protein tyrosine phosphatase receptor type M)
- KDM2A (lysine demethylase 2A)
- SLC6A6 (solute carrier family 6 member 6)
- ZNF638 (zinc finger protein 638)
- ASAP2 (ArfGAP with SH3 domain, ankyrin repeat and PH domain 2)
- PALM2AKAP2 (PALM2 and AKAP2 fusion)
- TENM2 (teneurin transmembrane protein 2)
- RPS8 (ribosomal protein S8)
- NF1 (neurofibromin 1)
- NAV1 (neuron navigator 1)
- BICD1 (BICD cargo adaptor 1)
- MT1E (metallothionein 1E)
- ZBTB38 (zinc finger and BTB domain containing 38)
- CALU (calumenin)
- AKAP13 (A-kinase anchoring protein 13)
- GRAMD1B (GRAM domain containing 1B)
- IL1B (interleukin 1 beta)
- MYO9B (myosin IXB)
- CCND1 (cyclin D1)
- PLEKHA5 (pleckstrin homology domain containing A5)
- CRIM1 (cysteine rich transmembrane BMP regulator 1)
- P4HA1 (prolyl 4-hydroxylase subunit alpha 1)
- AKT3 (AKT serine/threonine kinase 3)
- MLPH (melanophilin)
- BPTF (bromodomain PHD finger transcription factor)
- NUCKS1 (nuclear casein kinase and cyclin dependent kinase substrate 1)
- YEATS2 (YEATS domain containing 2)
- LOXL2 (lysyl oxidase like 2)
- RICTOR (RPTOR independent companion of MTOR complex 2)
- KIF5B (kinesin family member 5B)
- SLCO4A1 (solute carrier organic anion transporter family member 4A1)
- TGM2 (transglutaminase 2)
- ATP13A3 (ATPase 13A3)
- ETV6 (ETS variant transcription factor 6)
- DOCK5 (dedicator of cytokinesis 5)
- DDIT4 (DNA damage inducible transcript 4)
- STC1 (stanniocalcin 1)
- PTPRG (protein tyrosine phosphatase receptor type G)
- CEP192 (centrosomal protein 192)
- RBM25 (RNA binding motif protein 25)
- YBX3 (Y-box binding protein 3)
- PRKRIP1 (PRKR interacting protein 1)
- HIPK2 (homeodomain interacting protein kinase 2)
- EEF1G (eukaryotic translation elongation factor 1 gamma)
- G0S2 (G0/G1 switch 2)
- NAV2 (neuron navigator 2)
- PFKFB3 (6-phosphofructo-2-kinase/fructose-2,6-biphosphatase 3)
- ABL2 (ABL proto-oncogene 2, non-receptor tyrosine kinase)
- RPL37 (ribosomal protein L37)
- RPL11 (ribosomal protein L11)
- DLG1 (discs large MAGUK scaffold protein 1)
- BASP1 (brain abundant membrane attached signal protein 1)
- ITGB5 (integrin subunit beta 5)
- RPL12 (ribosomal protein L12)
- FOSB (FosB proto-oncogene, AP-1 transcription factor subunit)
- VPS13B (vacuolar protein sorting 13 homolog B)
- ABCA1 (ATP binding cassette subfamily A member 1)

Decreased expression (100):
HSPA5, CDH13, KCNMA1, HSP90B1, FN1, ERRFI1, VCL, TMSB10, ASPH, MAML3, PRELID2, CANX, IGF2, AHNAK, COL5A1, VIM, HNRNPA2B1, INTS6, FMN1, NABP1, ITGB1, BRIP1, CXCL8, SHISA5, IGFBP3,
DIAPH2, ANKUB1, AFF3, PTMA, SDK1, APBB2, RBMS3, PGK1, SOX5, TNNC1, CFAP20DC, PFKFB4, APOLD1, P4HA2, TAS2R14, PHF3, PDIA3, SLC16A3, MORF4L2, AEBP2, PDIA5, SUPT3H, PDIA4, RALY, HM13,
IER3, ADAM32, IGF1R, GNAS, CALR, LDHA, HERPUD1, PKM, PPP1R10, IQCJ-SCHIP1, EGR1, SPDYA, GFPT1, COPB2, RRBP1, IPO9, CLIC4, MMP14, SERPINE1, DNAJC3, LAMC1, ZSWIM6, SH2B3, TTC23L, IMMP2L,
BCAT1, LGALS1, HNRNPU, DTNA, COL7A1, HDLBP, DGKI, PRH1, HSP90AB1, DDX5, STXBP1, TMEM263, ZBTB20, IARS1, PCNX4, PLS3, SAR1A, PTGS2, NALF1, SLC25A36, F3, SNX14, S100A10, RPS24, PLEC
